Organism: Homo sapiens
Source: Enrichr library LINCS L1000 Chem Pert Consensus Sigs
Set type: genes differentially expressed after treatment with a drug or compound
Resource: https://maayanlab.cloud/sigcom-lincs/#/Download

Up-regulated or higher (242):
CRYM, LGR5, PRKAR2B, BEX4, CEACAM6, CDC45, GPRC5A, TAF5, OSR2, PEX11A, TDRD12, RAD54B, ITGA4, PENK, EMP3, PARM1, TBX3, CDCP1, CDC20, MLF1, DKK1, TBC1D9, ADH1B, ZCCHC2, C4BPA,
CXCL14, ETNK1, DCN, SPP1, CTSK, GSPT2, PRSS12, NUP50, POLE2, BEX1, CEP170, NT5E, GRB7, GATA2, GUCY1A1, STAP2, ENPP1, GPNMB, NRGN, GULP1, WFDC2, SAP30, PGAM1, TRMT1L, COBLL1,
JADE2, RSAD2, ADH5, LOXL2, CLIC5, CD69, TCEAL9, PLAT, GTF3A, PTPN13, MDK, ADIRF, FAM171A1, ARNT2, PCOLCE, SOCS2, CFB, TMEM158, IRS1, AXL, HOXC6, CCL20, RAB13, TMC5, ST6GAL1,
GMPR, PECR, MNAT1, TUBB6, PIK3R1, ISLR, RARRES1, PPOX, GUCY1B1, AURKA, PBK, CEACAM7, DACH1, CCDC92, LYZ, ITGA6, LUM, MMP9, UXS1, NAT1, PRRG1, ADRB2, DHRS9, SMAD7, HMGB1,
SLC26A3, GPER1, PCLO, SPA17, LGALS1, SERPINA1, ANXA4, KIF4A, CARD10, AKR1C3, ACOT9, S100A9, DGKZ, FAM169A, CIAO3, MUC4, ADGRE5, POLR3B, CASP10, OLFM4, NEFH, ISG15, MMP7, SMYD3, ATP7B,
ALOX5, STEAP1, PRKCB, DLC1, TOX3, JADE3, TAGLN2, FOXD1, OAS3, CXCL11, BLNK, TCIM, ORM1, KRT15, PIK3CA, CDC25B, PRKCA, PTP4A2, PKP2, PUDP, MKKS, SMS, SERPINF1, ACAT2, LDHB,
CNN3, MYBL1, SNAP23, PCK1, CAV1, SSX2IP, ELK3, VPS37B, HPRT1, PPIH, KIF2A, MSMB, TWIST1, PDGFRL, TGFB1I1, JCHAIN, ACSL5, ARG2, ELOVL2, NEDD9, LTF, NEDD4, SECTM1, FGFR2, CTSZ,
RIPOR2, SRC, SLC6A14, RAMP1, KLK3, G0S2, ARHGAP29, USP6NL, PAGE4, GABRP, NR3C2, PAK1IP1, LIMS1, NELL2, HSD17B2, COL10A1, NRN1, SCML1, CYP4B1, SUV39H1, NME4, TSPAN1, CDC42SE1, SSBP2, PLAC8,
TFPI, TM4SF1, RGL1, SMAD1, CPB1, CDC42, TPST2, CDKN2C, IFIT1, KLF2, NDC80, TUBA1A, GEM, HOXC10, CXCL10, SPR, RRS1, CCNB2, MME, ADORA2B, GLCE, CHN1, ARMCX1, VRK1, FIS1,
NPY1R, DAXX, PTGES, FAM13A, S100A8, MXRA8, ECM2, IRAK3, THUMPD1, LMO2, PFDN2, EPS8, DDX39A, PRKACB, WWP1, DIMT1, GDF15

Down-regulated or lower (244):
ABAT, ABCC3, ABLIM1, ACLY, ACTG2, ADAM28, ADGRE1, ADM, AGR2, AHCYL1, AHI1, AIM2, AK4, AKR1B10, ALDH3A1, ALDH6A1, ALDOC, ALOX5AP, ARAP2, ARG1, ARPP19, ASNS, ATP2A2, BAALC, C1S,
CA12, CA9, CADM1, CARHSP1, CASP2, CCNL1, CD151, CD44, CD59, CDC42BPB, CDH6, CDIPT, CDK5RAP3, CDKN1A, CDSN, CEBPG, CFD, CH25H, CHAC1, CHL1, CLEC2B, CLIP3, CLU, CNR1, COG7,
COL18A1, COL2A1, COL9A2, COXFA4L2, CPD, CRISPLD2, CTSV, CXCL12, CXCL5, CYBB, CYBRD1, DDIT4, DENND1C, DHCR7, DLK1, DNAJC10, DSE, DSG1, DSTN, DYNC1LI2, E2F2, EEIG1, EIF2S3, ELL2, EPHA1,
EPN2, EPS8L2, EREG, FABP5, FABP7, FAM107A, FBN1, FLG, FLNA, FOSL2, FUT9, GAB2, GALNT12, GCH1, GFAP, GJA1, GKN1, GOLGA8A, GOLGB1, GOLT1B, GPATCH8, GPC4, GPM6A, GPR65, GPX3,
GSTA1, GSTA4, HAL, HERPUD1, HILPDA, HLA-B, HMG20B, HOMER2, HP1BP3, HSPA2, HSPA5, HTATIP2, ID4, IGFBP2, IGFBP4, IGFBP5, IKBKE, IKZF1, IL6, INHBB, INSM1, IVL, JUP, KDM3A, KIF5C,
KLF9, KLK11, KRT1, KRT2, KRT6A, LANCL1, LGALS4, LGR4, LIG1, LIPG, LPP, LTBP3, LTBR, LY6D, MAMLD1, MAP1LC3B, MAP3K5, MAP7, MCL1, MEIS1, MINK1, MLPH, MMP3, MRPS16, MT3,
NAMPT, NCALD, NDRG1, NDRG4, NEBL, NFATC3, NHERF1, NOTCH2NLA, NPIPB3, NRCAM, NRXN2, NUP85, OGA, P4HB, PAX6, PBX1, PERP, PFKFB3, PFKL, PIEZO2, PIP, PLAGL1, PLPP2, PLSCR3, PLVAP,
PMAIP1, PNMA2, PPP1R13L, PRB1, PROM1, PTGS2, PXMP2, RAB20, RAMP3, RCBTB2, RELB, RETN, RFC2, RHOB, SCG5, SCNN1A, SEL1L3, SELENOP, SEMA4D, SERPINB2, SERPINB3, SERPINB4, SGPL1, SH3YL1, SIRT3,
SIT1, SKAP2, SLC17A3, SLC39A6, SLC3A2, SLC7A11, SLPI, SLURP1, SOX17, SPAG4, SPARCL1, SPINT2, SPOCK1, SPOCK2, SPON1, SPRR2B, SPRY2, SRPX, SRPX2, SS18, SST, TACSTD2, TARBP1, TBC1D8, TF,
TGM1, THBD, TJP2, TLR4, TPBG, TPCN1, TPP1, TREM1, TUG1, TXNIP, ULK2, VASH1, VAT1, VCAN, VPS13D, VWF, WIPI1, YBX3, ZNF586

Gene list: Ivachtin
